Organism: Homo sapiens
Source: Harmonizome dataset CMAP Signatures of Differentially Expressed Genes for Small Molecules
Set type: small molecule perturbation
Association: gene-small molecule associations by differential expression of gene following small molecule perturbation
Measurement: gene expression by microarray

Increased expression (99):
ABCC8, ACAN, ADAMTS7, ANGPTL2, APOBEC3C, ARC, ARK2N, ARVCF, ATG10, BTF3P11, CASP2, CCN3, CCRL2, CD47, CD6, CDC42, CDO1, CEACAM1, CEP41, CERS4, CPSF1, CTNS, CYLD, DDX51, DGCR8,
DYRK1B, ELP6, EMID1, ERCC2, FAXDC2, FBLN1, FCAR, FCER1G, FGF5, FOXG1, FRMD1, FRMD8, GABBR1, GK2, GM2A, GPR176, GVINP1, H2BC14, HCG4, HLA-DPA1, HLF, HR, IGF2-AS, IGLJ3, IL18,
ITGAM, KAZALD1, KXD1, LILRB3, LMNA, MAP1A, MAPK7, MET, MFAP3L, MLC1, MRPL41, MST1, MYOZ1, NFKB2, PEX3, PHC3, PHF7, PIK3R5, PNMA8A, POPDC2, PSG4, PTAFR, RAB33A, RNF122, ROBO3,
RPS4Y1, SEC14L2, SELL, SEMA3F, SERPINA10, SPTBN1, SPTBN5, SRGAP3, ST6GAL1, SULT1C2, SVIL, TAP2, TBXA2R, TRBC1, TRMT44, TRPM1, TULP1, UCHL1, USP46, WNT16, WSCD1, WWP2, XAF1, YY2

Decreased expression (99):
PHF14, RPL10L, DNAI4, MAGEA5P, GPR143, WDR25, FCHSD2, ETV6, KRT83, ITGA3, GRTP1, DBF4B, PDIA3, INHA, ADTRP, POLM, CHRNA9, SLC9A7, MYO1D, LOXL3, RIC8B, LZTS3, DNM3, VGF, CHST10,
ELMO3, GBP2, GARRE1, EEF2KMT, POM121, ZNF141, ZNF532, ALPK1, MATK, LRFN4, TAOK1, JUNB, GADD45G, CENPO, VPS9D1, RAPGEFL1, HERC5, FOXI1, C3, EMSY, MAPK10, FAM53B, FAM131A, HYAL1, SLC39A1,
GPR21, H4C1, TBC1D2, ZBTB48, WDR82, TMPRSS4, PRKCE, CDKN2D, SCN1B, IFT54, TBC1D19, FBXO22, TRIM68, PRELID3A, OR2B6, TLR5, CDK18, SMARCD3, LHX1, SECTM1, MTCP1, STRA6, CCDC9, AHNAK2, IRX4,
H2AC16, CDK3, ZBTB6, CRIP1, TTC23, ONECUT2, DTX2, RANBP17, SLC12A9, F3, BAHCC1, RNF39, CACNA1H, NOL10, CAMK1, EDAR, THRAP3, GRAMD1C, DEAF1, CNR2, TMEM53, ZFHX2, BCORL1, RPAP2

Gene set: nicotinic acid-3381
